Organism: Mus musculus
Source: Enrichr library SysMyo Muscle Gene Sets
Set type: genes differentially expressed in disease samples or models against controls
Resource: http://sys-myo.rhcloud.com/

Up-regulated or higher (9):
Ccr2, Ccl2, Spp1, Myl4, Cd74, H2-Aa, Ankrd1, Mt1, Rrad

Gene list: MGS108 Murine diaphragm age14d mdx v ctl PMID 14681298
Study: PMID:14681298
